Set: BRD-K96263742_-666_MCF7_6.0_h_10.0_um
Species: Homo sapiens
Database: Harmonizome dataset LINCS L1000 CMAP Signatures of Differentially Expressed Genes for Small Molecules
Set type: small molecule perturbation
Association: gene-small molecule associations by differential expression of gene following small molecule perturbation
Measurement: gene expression by L1000 assay

Increased expression (24):
GIMAP4, RCBTB2, TSPYL5, MAFB, AZGP1, TACSTD2, SRGN, TLR4, MNDA, PRDX2, CPB1, LPAR6, 1060P11.3, TM6SF1, TARP, MAF, CCR2, S100A9, S100A8, LY96, GIMAP6, FGL2, CDKN1C, ENC1

Decreased expression (7):
MAGEA12, CSRP2, IGFBP5, FGG, HILPDA, CAMK2N1, LBH
